Set: LJP006 MCF7 24H-BI-2536-0.37
Species: Homo sapiens
Database: Enrichr library LINCS L1000 Chem Pert
Set type: genes differentially expressed after treatment with a drug or compound
Resource: https://clue.io/

Up-regulated or higher (65):
- RSRP1 (arginine and serine rich protein 1)
- CYTL1 (cytokine like 1)
- H1-2 (H1.2 linker histone, cluster member)
- LAMP1 (lysosome associated membrane protein 1)
- FGFR3 (fibroblast growth factor receptor 3)
- CRISPLD2 (cysteine rich secretory protein LCCL domain containing 2)
- TGFBI (transforming growth factor beta induced)
- EIF1AY (eukaryotic translation initiation factor 1A Y-linked)
- LGR4 (leucine rich repeat containing G protein-coupled receptor 4)
- DNAJC6 (DnaJ heat shock protein family (Hsp40) member C6)
- H2BC21 (H2B clustered histone 21)
- FLRT3 (fibronectin leucine rich transmembrane protein 3)
- PCDH9 (protocadherin 9)
- MEF2C (myocyte enhancer factor 2C)
- CAST (calpastatin)
- LCP1 (lymphocyte cytosolic protein 1)
- KCNJ16 (potassium inwardly rectifying channel subfamily J member 16)
- AMFR (autocrine motility factor receptor)
- ALDOC (aldolase, fructose-bisphosphate C)
- CADM1 (cell adhesion molecule 1)
- CSGALNACT1 (chondroitin sulfate N-acetylgalactosaminyltransferase 1)
- ITGA6 (integrin subunit alpha 6)
- RIOK3 (RIO kinase 3)
- MPP1 (MAGUK p55 scaffold protein 1)
- EPAS1 (endothelial PAS domain protein 1)
- CCN2 (cellular communication network factor 2)
- BTG2 (BTG anti-proliferation factor 2)
- LGMN (legumain)
- FOLR1 (folate receptor alpha)
- DDX3Y (DEAD-box helicase 3 Y-linked)
- KDM3A (lysine demethylase 3A)
- ZDHHC11 (zDHHC palmitoyltransferase 11)
- NTS (neurotensin)
- WASHC4 (WASH complex subunit 4)
- RNF128 (ring finger protein 128)
- LRP4 (LDL receptor related protein 4)
- RPS4Y1 (ribosomal protein S4 Y-linked 1)
- ABAT (4-aminobutyrate aminotransferase)
- ROBO1 (roundabout guidance receptor 1)
- VCL (vinculin)
- KIF2C (kinesin family member 2C)
- NOSIP (nitric oxide synthase interacting protein)
- NEFH (neurofilament heavy chain)
- CALM1 (calmodulin 1)
- GPX2 (glutathione peroxidase 2)
- ABCC5 (ATP binding cassette subfamily C member 5)
- AFP (alpha fetoprotein)
- SERPINI1 (serpin family I member 1)
- TRAM2 (translocation associated membrane protein 2)
- PLK1 (polo like kinase 1)
- CEMIP2 (cell migration inducing hyaluronidase 2)
- CD24 (CD24 molecule)
- CPS1 (carbamoyl-phosphate synthase 1)
- STXBP1 (syntaxin binding protein 1)
- RBM6 (RNA binding motif protein 6)
- NEBL (nebulette)
- NDRG1 (N-myc downstream regulated 1)
- RAPGEF2 (Rap guanine nucleotide exchange factor 2)
- EDNRB (endothelin receptor type B)
- LUC7L3 (LUC7 like 3 pre-mRNA splicing factor)
- MAF (MAF bZIP transcription factor)
- KDM5D (lysine demethylase 5D)
- IFI6 (interferon alpha inducible protein 6)
- H2AC6 (H2A clustered histone 6)
- SNHG14 (small nucleolar RNA host gene 14)

Down-regulated or lower (63):
ABLIM1, ACSL5, ANO1, AREG, CAPN1, CCND1, CELSR2, CLDN7, COL3A1, CXCL10, CXCL9, DICER1, DNAJC12, EGFR, ELOVL6, EML3, FASN, FHL2, GNG11, HNRNPAB, ICAM3, IER3, IGF1, IGFBP4, INPP4B,
JADE2, KRT18, KRT23, LMNB1, LOXL1, LRRC17, MAFF, MBP, MCM2, MCTP1, MFAP4, MLLT11, MREG, MYOF, PARP2, PDGFRL, PLAAT4, PLAT, PRSS23, PYCR1, RAB25, S100A14, S100A2, SCD, SCGB1D2,
SCGB2A2, SFRP4, SLC26A2, SLC5A6, SOX11, SPDEF, TFF3, TFPI2, THAP11, TMEM97, TSPAN4, UBE2E3, XBP1
